# BC-09-XN48_1uM

Organism: Homo sapiens
Source: Harmonizome dataset NIBR DRUG-seq U2OS MoA Box Gene Expression Profiles
Set type: drug perturbation
Association: gene-drug perturbation associations by differential expression of gene following drug perturbation
Measurement: gene expression by RNA-seq

Dose=1uM, 2-[[(1S,2R)-2-[4-[(4-chlorophenyl)methoxy]phenyl]cyclopropyl]amino]-1-(4-methylpiperazin-1-yl)ethanone, KDM1A/B targeting KDM1A (Novartis, 90654152)

Increased expression (22):
- TRAP1 (TNF receptor associated protein 1)
- MYL2 (myosin light chain 2)
- RAB15 (RAB15, member RAS oncogene family)
- CRYAB (crystallin alpha B)
- IFITM3 (interferon induced transmembrane protein 3)
- CKB (creatine kinase B)
- COX8A (cytochrome c oxidase subunit 8A)
- RPL35 (ribosomal protein L35)
- REEP2 (receptor accessory protein 2)
- SLC16A9 (solute carrier family 16 member 9)
- RPL18A (ribosomal protein L18a)
- HDAC5 (histone deacetylase 5)
- RPL15 (ribosomal protein L15)
- TSTD1 (thiosulfate sulfurtransferase like domain containing 1)
- MZT2B (mitotic spindle organizing protein 2B)
- NDUFA11 (NADH:ubiquinone oxidoreductase subunit A11)
- SYNGR2 (synaptogyrin 2)
- NEFH (neurofilament heavy chain)
- RPS19 (ribosomal protein S19)
- C19orf33 (chromosome 19 open reading frame 33)
- RPL28 (ribosomal protein L28)
- SERF2 (small EDRK-rich factor 2)

Decreased expression (30):
MCM3, HNRNPF, DKC1, SPARC, MTOR, COL1A1, TPM1, RBM3, RTN4, RNPS1, MRTO4, ERH, SMTN, PXMP2, TFIP11, UQCRFS1, HSPA14, SF3A1, PDIA6, KTN1, HSD17B4, NDN, HNRNPM, PPM1D, YIPF1,
RNMT, EFR3A, TAF9, SEC23IP, PPP1CC

Link: https://pubchem.ncbi.nlm.nih.gov/compound/90654152
